Organism: Homo sapiens
Source: Enrichr library LINCS L1000 Chem Pert Consensus Sigs
Set type: genes differentially expressed after treatment with a drug or compound
Resource: https://maayanlab.cloud/sigcom-lincs/#/Download

Up-regulated or higher (246):
ABHD6, ACAA2, ADAM19, ADH5, AGT, AK4, ALAD, ALDH1A2, ALDH2, ALDH7A1, AMACR, AMD1, ANXA6, AOC1, APOD, AQP4, ARAP2, AUTS2, BAMBI, BASP1, BATF3, BBOX1, BCAT1, BCL2A1, BDH2,
BIN1, BLNK, BMP4, C1RL, C2CD5, CA12, CA2, CADPS2, CALML4, CAPN6, CASP7, CCN2, CD300A, CD320, CDC20, CDC42EP3, CEACAM5, CERS6, CFI, CHI3L1, CHI3L2, CHL1, CHN2, CHPT1, CHRM3,
CIAPIN1, CLCA1, CLNS1A, COG7, CPM, CPVL, CRYBG1, CSRP2, CTSH, CXCL1, CXCL2, CXCL3, CXCL5, CXCL6, DACH1, DKK1, DLD, DPYSL2, DRC9, DUSP5, EDN3, EFHD1, EFNB2, EMILIN1, EMX2,
ENPP2, EPHB3, ERGIC2, ERVMER34-1, ETNK1, FABP1, FCGBP, FCGR3B, FCGRT, FKBP11, FMO5, FRAT2, FSCN1, G0S2, GABRA2, GABRB1, GAD1, GALC, GALNT6, GAP43, GATM, GJA1, GLB1L2, GLCE, GLDC,
GLUL, GPM6B, GRAMD1C, GRB7, GRIA2, GSDMB, GSTP1, HBB, HDHD5, HEATR1, HEPH, HEXB, HEY1, HILPDA, HMGCS2, HNMT, HOXC10, HSD11B2, HSDL2, HSPA2, ID3, IDH2, IFITM1, IGFBP2, IGFBP4,
IGFBP5, IL13RA2, IL17RB, IL33, INTS13, IQGAP2, KCNJ16, KCNJ8, KDM3A, KDM5A, KIF14, KRAS, KRT5, LAMP5, LDB2, LDLRAD4, LEF1, LMO4, LPAR1, LRP4, LY75, MAOB, MAP3K8, MAP7, MCUR1,
MECOM, MED24, MGP, MMP12, MMP3, MMP9, MRPS16, MS4A4A, MSX1, MUC2, MYB, MYL6B, NDUFA9, NEBL, NEDD9, NID1, NME4, NRN1, NUDT4, NUSAP1, PAK1, PAPSS2, PARM1, PBLD, PBX1,
PCCA, PCDH9, PCOLCE, PDE4B, PDGFRA, PDLIM4, PGAP3, PI3, PLCB1, PLIN2, PLLP, PNMA2, PRAME, PRKCQ, PROM1, PRPF4, PRR7, RAPGEF5, RBM47, RCAN1, RGS2, RGS4, RHOB, RHOC, RNASE6,
RNF167, RUBCNL, SAT1, SDC2, SERPINA1, SLC1A1, SLC26A2, SLC2A3, SLC2A5, SLC39A8, SLC44A4, SLC47A1, SLC5A6, SMAD1, SMAGP, SORBS3, SORD, SPINK5, SPRY2, SPRY4, STEAP1, STK38L, STOM, SULT1C2, TBL1XR1,
TBX3, TCIM, TCTN1, TMC5, TMEM158, TMEM176A, TMEM176B, TMT1A, TNFRSF11B, TPBG, TRIP6, TRPS1, TSPAN5, TSPAN8, TWIST1, UCHL1, UGCG, UGDH, WIF1, ZMIZ1, ZW10

Down-regulated or lower (244):
BCOR, CFD, TAP1, DTX4, NR4A2, MMP2, DCN, TTC3, AKR1B1, NXN, LRRC15, GLS, CHGA, SV2B, PDCD4, ENAH, OSBPL3, SRD5A1, CXCL9, TRIM16, EPHX1, TFAP2A, HES1, NMNAT2, LGR4,
GZMK, ASS1, CCNB1, CST6, IDI1, SIKE1, INPP4B, PAFAH1B1, MELK, ZBED2, L1CAM, BRD4, KCNN2, PLEKHM1, PDE10A, SLC38A2, USP9X, GNAS, CTH, SERTAD2, HOXB5, CSTA, CRISP3, MOSPD1, BIK,
CHGB, CCN3, PGRMC2, EREG, GPATCH8, JAG1, ZNF117, NVL, CNIH4, ANKRD11, PYCARD, HLA-G, ADH1B, AKR1C1, LEPROTL1, HOXB6, MPO, COL11A1, AKR1B10, TGFBR2, MOCOS, TRPC1, PIEZO2, MUC16, SLPI,
KCNS3, GULP1, UBE2E3, KCNK3, INA, FOSL1, KRT7, EPCAM, NEFH, DNAJC6, SNCG, HLA-C, NELL2, THBS2, DHRS2, GDF15, COL14A1, NOTCH1, AMIGO2, G6PD, FBXO28, PHACTR2, ANXA4, RAB2A, TXNIP,
ABCC5, TM4SF1, DDX3X, EXT1, WWC3, LXN, MBP, SLCO3A1, FOXD1, KRT19, HLA-F, DEGS1, CCNE1, AP1M2, CBS, EEF1A2, MICAL2, ESYT1, GNG11, PDGFRL, MFSD12, BTBD3, UPK1B, PBX3, GABRE,
SLC34A2, HOXD1, BST2, RTL8C, SUPV3L1, ATP2A3, KRT10, SFRP4, COMP, FGF7, AHNAK2, PIK3CD, TRIM22, CCDC92, MXRA5, VLDLR, KRT14, UBE2L6, HDAC9, AR, PTPRM, OSBPL10, GOLGA8A, FTH1, JUP,
KLK8, PMP22, KRT13, DUSP11, AZU1, DCLK1, LGALS3BP, STMN2, CRTAC1, NR2F1, MYOF, FBLN1, ITGBL1, CYP1B1, DUSP10, AKR1C2, PRKCI, ZNF804A, CXCL11, NBPF10, HACD1, PFN2, DHCR24, ASPN, TRIB3,
FABP4, DCT, DMTF1, CCNL1, NGFR, FBXO11, NR3C1, IKZF1, CD36, SST, STEAP3, KRT17, DEPTOR, MYLK, HEBP2, CCL5, ACSL1, TXNDC9, LAPTM4B, SNX7, CYP2A6, PHYH, FXYD5, MBOAT7, CXCL13,
MEST, GPR87, PVALB, ANOS1, NQO2, COL1A1, AIM2, MFAP5, KDM6A, STIP1, SPON1, CCL19, PEG10, CDH1, COL16A1, LBH, C3, PERP, VTCN1, IDH1, SNAP25, CDKN1A, SLC25A24, GPNMB, STAM,
LUM, CRISPLD2, ASNS, LDOC1, MGAT4B, TGFB1, RAD51C, CPS1, NUDT9, IGFBP1, PSMF1, NKX3-1, DSP, SNAI2, CXCL10, CHAC1, QSOX1, STAP2, ADO

Set: Sulfasalazine
